Pemigatinib_HS-578T
Homo sapiens, Harmonizome dataset Tahoe Therapeutics Tahoe 100M Perturbation Atlas

Pemigatinib perturbation in HS-578T cell line (Tahoe Therapeutics)

Set type: drug perturbation
Association: gene-drug perturbation associations by differential expression of gene following drug perturbation
Measurement: gene expression by RNA-seq

Increased expression (100):
- IGFBP3 (insulin like growth factor binding protein 3)
- TRIO (trio Rho guanine nucleotide exchange factor)
- FNDC3B (fibronectin type III domain containing 3B)
- NDRG1 (N-myc downstream regulated 1)
- CADM1 (cell adhesion molecule 1)
- SPOCK1 (SPARC (osteonectin), cwcv and kazal like domains proteoglycan 1)
- GBE1 (1,4-alpha-glucan branching enzyme 1)
- HIVEP2 (HIVEP zinc finger 2)
- CXCL8 (C-X-C motif chemokine ligand 8)
- SOD2 (superoxide dismutase 2)
- PTK2 (protein tyrosine kinase 2)
- HSPA5 (heat shock protein family A (Hsp70) member 5)
- EGFR (epidermal growth factor receptor)
- UBR5 (ubiquitin protein ligase E3 component n-recognin 5)
- RIGI (RNA sensor RIG-I)
- LOXL2 (lysyl oxidase like 2)
- FMNL2 (formin like 2)
- JARID2 (jumonji and AT-rich interaction domain containing 2)
- SP100 (SP100 nuclear body protein)
- PICALM (phosphatidylinositol binding clathrin assembly protein)
- TTC3 (tetratricopeptide repeat domain 3)
- RAP1B (RAP1B, member of RAS oncogene family)
- FNIP1 (folliculin interacting protein 1)
- MRTFA (myocardin related transcription factor A)
- PLOD2 (procollagen-lysine,2-oxoglutarate 5-dioxygenase 2)
- ESYT2 (extended synaptotagmin 2)
- RBMS3 (RNA binding motif single stranded interacting protein 3)
- ADAM17 (ADAM metallopeptidase domain 17)
- KCNMA1 (potassium calcium-activated channel subfamily M alpha 1)
- TFG (trafficking from ER to golgi regulator)
- CTNNA1 (catenin alpha 1)
- SEC24A (SEC24 homolog A, COPII component)
- VCAN (versican)
- GOLGB1 (golgin B1)
- NAMPT (nicotinamide phosphoribosyltransferase)
- SPAG9 (sperm associated antigen 9)
- ATP13A3 (ATPase 13A3)
- GNAI3 (G protein subunit alpha i3)
- KDM3A (lysine demethylase 3A)
- PDE10A (phosphodiesterase 10A)
- EXT1 (exostosin glycosyltransferase 1)
- SEC61A1 (SEC61 translocon subunit alpha 1)
- COG5 (component of oligomeric golgi complex 5)
- YEATS2 (YEATS domain containing 2)
- DOCK7 (dedicator of cytokinesis 7)
- ANKRD11 (ankyrin repeat domain 11)
- MMAB (metabolism of cobalamin associated B)
- HILPDA (hypoxia inducible lipid droplet associated)
- NOP58 (NOP58 ribonucleoprotein)
- HSP90B1 (heat shock protein 90 beta family member 1)
- GOLGA4 (golgin A4)
- ZSWIM6 (zinc finger SWIM-type containing 6)
- ATP11B (ATPase phospholipid transporting 11B (putative))
- BIRC6 (baculoviral IAP repeat containing 6)
- DYM (dymeclin)
- CCNY (cyclin Y)
- RAB1A (RAB1A, member RAS oncogene family)
- UBR2 (ubiquitin protein ligase E3 component n-recognin 2)
- MAP4 (microtubule associated protein 4)
- SFPQ (splicing factor proline and glutamine rich)
- ATXN1 (ataxin 1)
- SQSTM1 (sequestosome 1)
- MARCHF6 (membrane associated ring-CH-type finger 6)
- IL6ST (interleukin 6 cytokine family signal transducer)
- RSAD2 (radical S-adenosyl methionine domain containing 2)
- YWHAZ (tyrosine 3-monooxygenase/tryptophan 5-monooxygenase activation protein zeta)
- SETD5 (SET domain containing 5)
- HSPA9 (heat shock protein family A (Hsp70) member 9)
- SEC24D (SEC24 homolog D, COPII component)
- PARP14 (poly(ADP-ribose) polymerase family member 14)
- ZEB1 (zinc finger E-box binding homeobox 1)
- CLINT1 (clathrin interactor 1)
- PARD3 (par-3 family cell polarity regulator)
- OSBPL9 (oxysterol binding protein like 9)
- VPS13B (vacuolar protein sorting 13 homolog B)
- SLC39A14 (solute carrier family 39 member 14)
- ECPAS (Ecm29 proteasome adaptor and scaffold)
- ERO1A (endoplasmic reticulum oxidoreductase 1 alpha)
- ZFC3H1 (zinc finger C3H1-type containing)
- UBA6 (ubiquitin like modifier activating enzyme 6)
- ARFGEF1 (ARF guanine nucleotide exchange factor 1)
- TNFRSF10B (TNF receptor superfamily member 10b)
- ZNF292 (zinc finger protein 292)
- KDM2A (lysine demethylase 2A)
- WARS1 (tryptophanyl-tRNA synthetase 1)
- BTBD9 (BTB domain containing 9)
- DENND5A (DENN domain containing 5A)
- RALGAPA2 (Ral GTPase activating protein catalytic subunit alpha 2)
- PHC3 (polyhomeotic homolog 3)
- ARFGEF2 (ARF guanine nucleotide exchange factor 2)
- SUCO (SUN domain containing ossification factor)
- HM13 (histocompatibility minor 13)
- BACE2 (beta-secretase 2)
- VMP1 (vacuole membrane protein 1)
- UBR4 (ubiquitin protein ligase E3 component n-recognin 4)
- FAM91A1 (family with sequence similarity 91 member A1)
- SPTBN1 (spectrin beta, non-erythrocytic 1)
- RASA2 (RAS p21 protein activator 2)
- LPP (LIM domain containing preferred translocation partner in lipoma)
- PRKDC (protein kinase, DNA-activated, catalytic subunit)

Decreased expression (100):
VIM, CD44, COL1A1, HMGA2, COL1A2, TM4SF1, TIMP3, DPYD, COL6A3, STC1, SPARC, TFPI, GLIS3, NAV1, ANTXR2, TMEM158, TIMP1, TPM4, FBN1, PDE4D, MAP4K4, OSMR, TMSB10, WWTR1, NKAIN3,
PIEZO2, NRP1, CDH13, MICAL2, ACTG1, FTL, MT2A, RFX8, EIF4G3, FRMD4A, IQCJ-SCHIP1, LGALS1, ADAMTS6, LAMC1, NREP, MAP1B, CALM1, HLA-B, PALLD, TOP2A, MYO9A, MAP3K5, PRSS23, COL3A1, FN1,
NALF1, EGR1, SEMA5A, EHBP1, CALD1, CENPF, ZFHX3, KLF6, COL6A1, MKI67, POSTN, DSTN, CSGALNACT1, COL4A2, N4BP2L2, COL6A2, MAML2, ATXN10, SLC24A3, SAMD4A, NT5E, TPT1, DST, FBXL13, TENM3,
ADAMTS12, RPS24, MYLK, ABI3BP, F3, KDM4C, CCDC88A, BNIP3, SULF1, SGIP1, PPARA, TMSB4X, MTSS1, ANKRD12, LOC112694756, GPR141, EMP1, PYGL, ATM, IFI44, ADAM12, UGGT2, LMO4, HNRNPK, HMCN1
